Organism: Homo sapiens
Source: Enrichr library LINCS L1000 Chem Pert
Set type: genes differentially expressed after treatment with a drug or compound
Resource: https://clue.io/

Up-regulated or higher (126):
MVP, FTH1, NQO1, BEX1, LBH, CEP15, GRAMD2B, LXN, HCLS1, DECR1, ERBB3, ARMCX2, TST, MAGED1, MAGEA6, CTSH, LY96, PRSS23, SESN1, ALDH2, IFI27, SH3BGRL, INAVA, S100A8, AGA,
TSPAN8, PBX1, TNFSF10, SPINK1, NSG1, ATP5PD, PON2, SLC3A1, ASAH1, KLHL9, S100A9, MDK, S100A7, IFITM1, F2RL1, DDX3Y, NDUFB1, FEZ1, ADH1C, PBXIP1, SNX2, FCGBP, CFI, C1orf115, PYCARD,
LAMP5, GGH, TP53TG1, ITM2C, JCHAIN, TSC22D3, PROS1, RPS4Y1, DEFB1, SELENBP1, VTCN1, FAM13A, AGR2, IGKV1-5, CA12, H2AC6, RAB13, DDX60, KYNU, PIK3C2B, FGFR2, BTG1, MYB, LY75, PECR,
SLPI, MAGEA3, WIPI1, HTATIP2, SCYL3, CTSS, TRIM2, FOXO4, IGKC, RNASE1, AKR1C3, SLC35E2B, PBLD, CFB, CXCL14, SOX4, EFNA1, YPEL5, EIF1AY, SNX7, ALDH1A1, IFI6, EHF, PTPRK, LDOC1,
VIM, F13A1, CD24, DLD, KLHL24, PHYH, HSPA1A, DDX17, TSPAN3, BDH2, TCFL5, ANXA4, MS4A4A, QPCT, NUPR1, RAB40B, HBB, TSPAN12, PIK3IP1, LMO2, PSMB8, UCP2, HMGN3, CAT, ADD3,
FABP4

Down-regulated or lower (71):
- CDC25A (cell division cycle 25A)
- TGFB1 (transforming growth factor beta 1)
- TMEM158 (transmembrane protein 158)
- NIBAN1 (niban apoptosis regulator 1)
- SKP2 (S-phase kinase associated protein 2)
- CDC42EP3 (CDC42 effector protein 3)
- SERPINB5 (serpin family B member 5)
- ADRB2 (adrenoceptor beta 2)
- CDC45 (cell division cycle 45)
- NOP16 (NOP16 nucleolar protein)
- CDC6 (cell division cycle 6)
- GAL (galanin and GMAP prepropeptide)
- PNO1 (partner of NOB1 homolog)
- BYSL (bystin like)
- IER3 (immediate early response 3)
- NPM3 (nucleophosmin/nucleoplasmin 3)
- FASN (fatty acid synthase)
- HLA-DQA1 (major histocompatibility complex, class II, DQ alpha 1)
- RFC2 (replication factor C subunit 2)
- FOSL1 (FOS like 1, AP-1 transcription factor subunit)
- SPOCK1 (SPARC (osteonectin), cwcv and kazal like domains proteoglycan 1)
- NOP2 (NOP2 nucleolar protein)
- AMD1 (adenosylmethionine decarboxylase 1)
- PTGS2 (prostaglandin-endoperoxide synthase 2)
- DKK1 (dickkopf Wnt signaling pathway inhibitor 1)
- IGF2BP3 (insulin like growth factor 2 mRNA binding protein 3)
- GINS2 (GINS complex subunit 2)
- PHLDA1 (pleckstrin homology like domain family A member 1)
- EDEM1 (ER degradation enhancing alpha-mannosidase like protein 1)
- XIST (X inactive specific transcript)
- IFRD2 (interferon related developmental regulator 2)
- PRPF19 (pre-mRNA processing factor 19)
- BOP1 (BOP1 ribosomal biogenesis factor)
- COTL1 (coactosin like F-actin binding protein 1)
- CCN1 (cellular communication network factor 1)
- RASIP1 (Ras interacting protein 1)
- LMNB2 (lamin B2)
- ODC1 (ornithine decarboxylase 1)
- SCARB1 (scavenger receptor class B member 1)
- CTNNAL1 (catenin alpha like 1)
- FANCA (FA complementation group A)
- PFKP (phosphofructokinase, platelet)
- EGR1 (early growth response 1)
- RANBP1 (RAN binding protein 1)
- FGFBP1 (fibroblast growth factor binding protein 1)
- INPP1 (inositol polyphosphate-1-phosphatase)
- KLF4 (KLF transcription factor 4)
- NID1 (nidogen 1)
- CPE (carboxypeptidase E)
- SLCO4A1 (solute carrier organic anion transporter family member 4A1)
- DDX21 (DExD-box helicase 21)
- CCDC86 (coiled-coil domain containing 86)
- TAGLN2 (transgelin 2)
- COL6A2 (collagen type VI alpha 2 chain)
- P3H2 (prolyl 3-hydroxylase 2)
- WARS1 (tryptophanyl-tRNA synthetase 1)
- AQP3 (aquaporin 3 (Gill blood group))
- SRM (spermidine synthase)
- OSBPL8 (oxysterol binding protein like 8)
- PHLDA2 (pleckstrin homology like domain family A member 2)
- MMP3 (matrix metallopeptidase 3)
- COL6A1 (collagen type VI alpha 1 chain)
- PA2G4 (proliferation-associated 2G4)
- CTPS1 (CTP synthase 1)
- DUSP6 (dual specificity phosphatase 6)
- NOLC1 (nucleolar and coiled-body phosphoprotein 1)
- FLNA (filamin A)
- ENO1 (enolase 1)
- MCM10 (minichromosome maintenance 10 replication initiation factor)
- HLA-DQB1 (major histocompatibility complex, class II, DQ beta 1)
- TIMP3 (TIMP metallopeptidase inhibitor 3)

Set: LJP005 HT29 24H-TGX-221-0.37
